Gene list: CRCGN017_MCF10A.WT.HP_24H:K11
Species: Homo sapiens
Database: Harmonizome dataset Carcinogenome Chemical Perturbation Carcinogenicity Signatures
Description: wortmannin 3.33 um perturbation at 24 h in MCF10A.WT.HP (Carcinogenome)
Set type: small molecule perturbation
Association: gene-small molecule perturbation associations by differential expression of gene following small molecule perturbation
Measurement: gene expression by L1000 assay

Increased expression (108):
MEF2C, TBX2, LOXL1, ABHD6, SPTLC2, SYNE2, CNRIP1, MOK, NOP53, PPARG, GHR, TCFL5, GRAMD4, ACLY, GRB10, LETMD1, IGF2BP2, FAT1, GLB1L2, PGLS, USP6NL, ABCC5, TCTN1, TPPP3, DENND2D,
EIF2D, R3HDM2, RLIM, DUSP11, KLF4, GAA, PYCARD, WLS, DOCK1, DDTL, SMPDL3A, RASL11B, ANXA4, CPZ, PLA1A, RNF44, EML3, FHL2, PABPC4, CAPN9, LSR, TMEM53, COA7, FCHO1, H2BC12,
EIF3L, CEBPD, PLD3, PSMB10, YBX1, TRAPPC6A, METRN, CPNE7, MUC5AC, RALA, TMEM51, CRYBG1, AP3S1, GFOD1, DCAF4, NPC2, BLCAP, DRC4, SIPA1L3, LMO2, MSRA, XPNPEP3, RAP1GAP, ERMP1, BBLN,
GRN, NCF1, LZTR1, LGALS9C, GPR153, CCDC81, CUTA, TSPAN4, FUT4, ATP10D, ELL3, TBC1D9B, BLNK, HECTD3, SH2B2, CDC45, PABPC3, SQOR, IRF2BP1, DSG2, PTK2B, SPATA2L, QSOX1, FYN, MRNIP,
AGL, PHKA2, ALDH1A1, FAM3C, SPINK2, SPG7, DYNC2H1, KRT2

Decreased expression (180):
CDC20, PLK1, UBE2C, CCNB2, KIF20A, PSRC1, PCCB, TOP2A, CCNB1, CCNA2, KIF14, ARID4B, BIRC5, DEPDC1, AURKB, CDK1, CDCA3, MT2A, SNX7, NEK2, NUSAP1, GOLT1B, HMMR, GDF15, CENPA,
CCT5, TROAP, CDCA8, DLGAP5, ASPM, SPAG5, GTF2A2, CBR3, MYBL2, KIF4A, IFRD2, HJURP, FOXM1, TPX2, EZH2, LBR, SPDL1, CDC25C, ASF1B, PBK, PSMD2, HACD3, GPR88, OXSR1, MSN,
KIF22, CEP55, UQCR10, NLRP2B, ARIH2, MTHFD2, KIF18A, AURKA, CLPX, OIP5, SPC25, NDC80, KIF11, CRADD, NCAPH, PREB, PARPBP, ABCF3, CREB1, NCAPG2, APEH, TACC3, ECD, PRC1, SLC4A1AP,
TRPC4AP, FER, HIGD1A, KIF23, TOMM34, NEIL3, SKA1, CENPN, BORA, TAF9B, MKI67, NDUFAF1, GIN1, TTK, SHCBP1, ZBTB6, UBP1, ERAL1, ZNF143, BLTP3B, MIS12, SLC35B1, TK1, CDKN3, NCAPD2,
CALU, VBP1, MKLN1, CCNF, TICAM1, ITGAE, PAF1, CETN3, MT1X, ANKRD10, PSMC3, DTYMK, PIMREG, ZNF200, HROB, BUB1, BBS7, SNRPA1, BARD1, MAP2K4, HAT1, NDUFAF3, NR1D2, AFF4, MBIP,
AZIN2, MAD2L1, DHX29, ELL2, LRIG3, YKT6, KIF18B, RNASE7, PALS1, NUP93, STMN1, SNRPN, UBL5, TMEM115, CEP76, CENPC, CSTF1, NCKIPSD, TUBGCP4, GEMIN2, KIF1B, CKAP2, SUV39H1, PNPO, SLIT2,
FIRRM, LINS1, MLLT11, USP39, ZMYM1, MANEA, TUBG1, ALG8, FBXO3, XPO7, RAD51C, HSF2, ARF4, PRKAA1, AARS1, MCTS1, AK6, RPRD1A, PSMB6, EDC3, ABTB2, KDM7A, UCHL5, TMEM214, EMSY,
PTPRG, FRS2, PRKACB, UQCC1, DONSON
